9hr hexachlorobenzene
Rattus norvegicus, Enrichr library TG GATES 2020

Set type: genes differentially expressed in rat or human cells and tissues after a compound
Resource: https://toxico.nibiohn.go.jp/english/

Genes (62):
Sytl4 Osbpl11 Dusp6 Bicral Il1r1 Yeats4 Ythdf2 Pias3 Aurkb Per3 Me3 Atl2 Cyp1a2 Pdzph1 Tmem86a Zfand2a Stx17 Krt79 Srxn1 Nt5e Scd Vps13c Hsph1 Pus3 Rell1
Cers6 Asrgl1 Zeb2 Foxa2 Hars1 Fxyd2 ALDR5 LOC100912622 Aqp11 Trib3 Thbd Bmf Rec114 Lama5 Edc3 Alas1 Med13 Gne LOC102549203 Tp53inp1 LOC102554796 Rbm15 Stau2 Cish Rpa2
Mmgt1 Cyp1a1 Slc7a7 Dynlt3 Mpeg1 Arrdc3 Knstrn Nip7 Adamts1 Vav2 Tsku Gpd1l
